Organism: Homo sapiens
Source: Enrichr library LINCS L1000 Chem Pert
Set type: genes differentially expressed after treatment with a drug or compound
Resource: https://clue.io/

Up-regulated or higher (61):
- ABCB6 (ATP binding cassette subfamily B member 6 (LAN blood group))
- ABHD4 (abhydrolase domain containing 4, N-acyl phospholipase B)
- ACOT13 (acyl-CoA thioesterase 13)
- ADM (adrenomedullin)
- AKR1B10 (aldo-keto reductase family 1 member B10)
- ASS1 (argininosuccinate synthase 1)
- ATP8A1 (ATPase phospholipid transporting 8A1)
- BAG2 (BAG cochaperone 2)
- BAG3 (BAG cochaperone 3)
- BID (BH3 interacting domain death agonist)
- CD55 (CD55 molecule (Cromer blood group))
- CD9 (CD9 molecule)
- CENPE (centromere protein E)
- CHI3L1 (chitinase 3 like 1)
- CRABP1 (cellular retinoic acid binding protein 1)
- CTSL (cathepsin L)
- ECPAS (Ecm29 proteasome adaptor and scaffold)
- ELANE (elastase, neutrophil expressed)
- EPB41L4B (erythrocyte membrane protein band 4.1 like 4B)
- FOSL1 (FOS like 1, AP-1 transcription factor subunit)
- GAL (galanin and GMAP prepropeptide)
- GATA2 (GATA binding protein 2)
- GOLM1 (golgi membrane protein 1)
- GREM1 (gremlin 1, DAN family BMP antagonist)
- GSN (gelsolin)
- H2AC6 (H2A clustered histone 6)
- H2BC12 (H2B clustered histone 12)
- H2BC12L (H2B clustered histone 12 like)
- H2BC5 (H2B clustered histone 5)
- H2BC7 (H2B clustered histone 7)
- HERC5 (HECT and RLD domain containing E3 ubiquitin protein ligase 5)
- HMOX1 (heme oxygenase 1)
- HPCAL1 (hippocalcin like 1)
- HSDL2 (hydroxysteroid dehydrogenase like 2)
- HSPB8 (heat shock protein family B (small) member 8)
- HTATIP2 (HIV-1 Tat interactive protein 2)
- LAMP3 (lysosome associated membrane protein 3)
- MAP3K5 (mitogen-activated protein kinase kinase kinase 5)
- MAP7 (microtubule associated protein 7)
- ME1 (malic enzyme 1)
- MTCL1 (microtubule crosslinking factor 1)
- MXRA7 (matrix remodeling associated 7)
- MYH11 (myosin heavy chain 11)
- NEFL (neurofilament light chain)
- PLAC8 (placenta associated 8)
- RAD50 (RAD50 double strand break repair protein)
- S100P (S100 calcium binding protein P)
- SERPINB5 (serpin family B member 5)
- SLC7A11 (solute carrier family 7 member 11)
- SQSTM1 (sequestosome 1)
- STAR (steroidogenic acute regulatory protein)
- TBX3 (T-box transcription factor 3)
- TDP2 (tyrosyl-DNA phosphodiesterase 2)
- TENT5A (terminal nucleotidyltransferase 5A)
- TFF1 (trefoil factor 1)
- TPD52 (tumor protein D52)
- TPD52L1 (TPD52 like 1)
- TUBB6 (tubulin beta 6 class V)
- TXN (thioredoxin)
- TXNRD1 (thioredoxin reductase 1)
- UCHL1 (ubiquitin C-terminal hydrolase L1)

Down-regulated or lower (90):
ST6GAL1, LUM, HNMT, GLDC, ITIH2, MXRA5, IFI16, ARHGDIB, FGL1, CFI, FDFT1, H4C3, CDH6, MLANA, PTGS1, FXYD2, KDELR3, CCL20, GBP1, POLR2L, GC, COL3A1, POSTN, AHR, FBN2,
GDPD5, TGFBR2, CDK1, FGB, HOXB2, C5, FGA, NR2F2, IFITM3, CCL4, SLC2A10, BCHE, PXMP2, PLK2, SPTSSA, VCAM1, ROBO1, IGFBP1, PLAT, OXTR, TUBA1A, RARRES2, ITIH3, THBS1, COG2,
CPB2, TIMP3, WSB1, TFPI2, DNAJB9, CP, ALDH1A2, CFHR2, CDH2, SULF1, COL1A2, GOLT1B, UCP2, NREP, TXNDC9, ERBB3, IDH2, TNFSF10, PAH, PNMA2, DCHS1, CMAHP, TMED7, HMGCR, AGT,
TSPAN4, IFITM2, ERBB2, CD74, TGM2, GATM, UGT2B28, CHL1, ARID5B, CFH, F2R, KCTD12, PDHB, LPAR6, FGG

Gene set: LJP005 HEPG2 24H-withaferin-a-1.11
